# Bimatoprost_NCI-H460

Organism: Homo sapiens
Source: Harmonizome dataset Tahoe Therapeutics Tahoe 100M Perturbation Atlas
Set type: drug perturbation
Association: gene-drug perturbation associations by differential expression of gene following drug perturbation
Measurement: gene expression by RNA-seq

Bimatoprost perturbation in NCI-H460 cell line (Tahoe Therapeutics)

Increased expression (100):
PM20D1, PDE4D, CD55, PDE10A, PDE3A, DST, DNER, SMAD2, MAML3, MCL1, AGTPBP1, ZSWIM6, HERC4, SMOC1, INTS6, PTPRM, PITPNC1, FMNL2, VCL, KYNU, DOCK5, AUTS2, UBC, CHL1, ATP2B1,
RAD51B, ATP1B3, HDAC4, FAM107B, AKAP13, PDLIM5, PRELID2, XYLT1, AKAP12, TNFAIP3, FNDC3A, AEBP2, CUX1, MACF1, PRKN, RPS27A, CHD1, CTIF, TBC1D8, SOD2, DPP10, OGDH, PDE7B, CREB3L2, DENND1A,
CTBP2, DHRSX, NEDD4L, NRXN3, WARS1, SDK1, HMGA2, ADARB2, MGST1, SLC44A1, ABL2, MYH9, PRKAR1A, GDA, MKLN1, GLRX, IMMP2L, EXT1, MAP7, IRS2, WSB1, MMAB, AADAC, GPC6, DYNC1H1,
RCOR1, LPP, TANC2, PCBP2, RAB31, EEF2, FNIP1, ARIH1, GALNT2, FRY, FLRT2, FBXL7, OXSR1, LOC102724023, BMP6, HIVEP2, PTPN14, ASXL1, PAG1, NRDC, CLIP1, NR4A3, PCDH15, SORBS2, NR4A2

Decreased expression (100):
- NAMPT (nicotinamide phosphoribosyltransferase)
- EFNA5 (ephrin A5)
- CDH11 (cadherin 11)
- ASPH (aspartate beta-hydroxylase)
- NRCAM (neuronal cell adhesion molecule)
- TXNRD1 (thioredoxin reductase 1)
- PSD3 (pleckstrin and Sec7 domain containing 3)
- ADAMTS6 (ADAM metallopeptidase with thrombospondin type 1 motif 6)
- TFPI2 (tissue factor pathway inhibitor 2)
- CYP1B1 (cytochrome P450 family 1 subfamily B member 1)
- SEMA3A (semaphorin 3A)
- NEK7 (NIMA related kinase 7)
- HSPD1 (heat shock protein family D (Hsp60) member 1)
- RASSF8 (Ras association domain family member 8)
- TM4SF1 (transmembrane 4 L six family member 1)
- RTN4 (reticulon 4)
- CXCL8 (C-X-C motif chemokine ligand 8)
- MDM2 (MDM2 proto-oncogene)
- TNPO1 (transportin 1)
- FN1 (fibronectin 1)
- TGFBI (transforming growth factor beta induced)
- CD109 (CD109 molecule)
- AKR1C1 (aldo-keto reductase family 1 member C1)
- CTSC (cathepsin C)
- DCBLD2 (discoidin, CUB and LCCL domain containing 2)
- SLC7A11 (solute carrier family 7 member 11)
- TRIO (trio Rho guanine nucleotide exchange factor)
- TMSB10 (thymosin beta 10)
- MFF (mitochondrial fission factor)
- EPB41L3 (erythrocyte membrane protein band 4.1 like 3)
- RPS6 (ribosomal protein S6)
- BMERB1 (bMERB domain containing 1)
- GAPDH (glyceraldehyde-3-phosphate dehydrogenase)
- RPL35A (ribosomal protein L35a)
- LIMCH1 (LIM and calponin homology domains 1)
- PTPN12 (protein tyrosine phosphatase non-receptor type 12)
- PJA2 (praja ring finger ubiquitin ligase 2)
- PLCB1 (phospholipase C beta 1)
- MAP1B (microtubule associated protein 1B)
- CENPF (centromere protein F)
- DOCK4 (dedicator of cytokinesis 4)
- POLR2A (RNA polymerase II subunit A)
- AGFG1 (ArfGAP with FG repeats 1)
- RPS24 (ribosomal protein S24)
- TNFRSF19 (TNF receptor superfamily member 19)
- PTGR1 (prostaglandin reductase 1)
- SERPINB2 (serpin family B member 2)
- MAP3K2 (mitogen-activated protein kinase kinase kinase 2)
- FTL (ferritin light chain)
- HNRNPA2B1 (heterogeneous nuclear ribonucleoprotein A2/B1)
- PRRC2C (proline rich coiled-coil 2C)
- SMURF1 (SMAD specific E3 ubiquitin protein ligase 1)
- ENAH (ENAH actin regulator)
- PYGL (glycogen phosphorylase L)
- RPLP1 (ribosomal protein lateral stalk subunit P1)
- PGK1 (phosphoglycerate kinase 1)
- KPNB1 (karyopherin subunit beta 1)
- TFPI (tissue factor pathway inhibitor)
- GNAS (GNAS complex locus)
- PALLD (palladin, cytoskeletal associated protein)
- ANKRD28 (ankyrin repeat domain 28)
- DDX5 (DEAD-box helicase 5)
- OSMR (oncostatin M receptor)
- NUCKS1 (nuclear casein kinase and cyclin dependent kinase substrate 1)
- GPAT3 (glycerol-3-phosphate acyltransferase 3)
- ZNF292 (zinc finger protein 292)
- SOX4 (SRY-box transcription factor 4)
- AVL9 (AVL9 cell migration associated)
- CDK6 (cyclin dependent kinase 6)
- NCOA7 (nuclear receptor coactivator 7)
- MYOF (myoferlin)
- ITGBL1 (integrin subunit beta like 1)
- OGA (O-GlcNAcase)
- SLC25A37 (solute carrier family 25 member 37)
- ITGB1 (integrin subunit beta 1)
- CREB5 (cAMP responsive element binding protein 5)
- EIF1 (eukaryotic translation initiation factor 1)
- MKI67 (marker of proliferation Ki-67)
- SLFN5 (schlafen family member 5)
- BRWD3 (bromodomain and WD repeat domain containing 3)
- IGFBP3 (insulin like growth factor binding protein 3)
- SEPTIN10 (septin 10)
- IGF2BP3 (insulin like growth factor 2 mRNA binding protein 3)
- RPL26 (ribosomal protein L26)
- RPS19 (ribosomal protein S19)
- RPL23 (ribosomal protein L23)
- RPS21 (ribosomal protein S21)
- GPRC5A (G protein-coupled receptor class C group 5 member A)
- RRBP1 (ribosome binding protein 1)
- ATP5F1B (ATP synthase F1 subunit beta)
- GPRIN3 (GPRIN family member 3)
- HSP90AB1 (heat shock protein 90 alpha family class B member 1)
- ABCC2 (ATP binding cassette subfamily C member 2)
- SERPINE2 (serpin family E member 2)
- CXCL1 (C-X-C motif chemokine ligand 1)
- SPRED2 (sprouty related EVH1 domain containing 2)
- FNDC3B (fibronectin type III domain containing 3B)
- UGCG (UDP-glucose ceramide glucosyltransferase)
- GOLGA4 (golgin A4)
- PRKACB (protein kinase cAMP-activated catalytic subunit beta)
